# 3d MDP

Organism: Rattus norvegicus
Source: Enrichr library TG GATES 2020
Set type: genes differentially expressed in rat or human cells and tissues after a compound
Resource: https://toxico.nibiohn.go.jp/english/

Genes (188):
Smc4, Cdca3, Mfap3, Cdk1, Tk1, Xiap, Clock, Nufip2, Lmnb1, Psip1, Mme, Plk1, Eppk1, Tcf19, Adss1, Kif11, Tnfrsf9, Cenpf, Lpp, Golm1, Csrp1, Rdh5, Arl6ip1, Ccnb2, Traf6,
Rbp1, Emp1, Lox, Lgsn, Pbk, Arhgap26, Hnrnpa3, Obp3, E2f2, Ncaph, Pnn, C2h4orf46, Gas5, Fbn1, Nup210, Coq10b, Saxo6, Kif20a, St8sia1, Tusc3, Krt18, Prc1, Sgk1, Rell1, Ehhadh,
Sack1d, Pls3, Fdx2, Srsf5, Manea, Gls2, Ankh, Edem1, Hyi, Ncapd2, Omd, Aurka, Hamp, Cdc20, Cdkn2c, Simc1, Cdca8, Phlda3, Krt87, Zmiz2, Fabp7, Kif23, Nox4, Cenpk, Rbl1,
Otc, Prodh1, Dctpp1, Tet3, Pttg1, Arhgap11a, Tacc3, St6galnac4, Tent5c, Ube2c, Clic4, Tbc1d31, Ccna2, Nr0b2, Upb1, Cenpw, Gys2, Sptan1, Hmmr, Adora2b, Ccnb1, Tmem47, Tnfsf13, Lyst, Tubb4b,
Hivep1, Tceal9, Pepd, Slc27a5, Rin2, Zbtb20, Frmd4b, Depdc1, Knstrn, Mki67, Tubb5, Fabp5, Cks2, GM14744, Shcbp1, Sgpl1, Top2a, Uggt1, Reep5, Tubb6, Capns1, Foxn3, Fgl2, Kif22, Aurkb,
Aspm, Lgals3bp, Mlec, Iqgap3, Rgs16, Clybl, Ano7, Prcp, Cdkn3, Cep70, Cnksr3, Rrm1, Ska1, Dut, Nupr1, Trim59, Echdc3, Hsd11b2, Ftcd, Trim25, Ttk, Ccnf, Ptgr3, Gchfr, Ethe1,
Slc13a3, RT1-CE5, Resp18, Nusap1, Slc22a8, Ltbp4, Plaat3, H2ax, Bdh2, Stk17b, L3hypdh, Mfhas1, Smc2, Rprm, Cyp4f6, Brd10, Bub1, Hnrnpa1, Prlr, Wee1, GM4961, Rtn4rl1, Rtn3, Kif20b, Spc25,
Crybg2, Pclaf, Ces1d, Ddx39a, Racgap1, Cdkn1a, Kifc1, Adh1c, Pfkfb1, Hps1, Xpnpep2, Tubb2a, Ect2
